# PITX2 KO 786O HUMAN GSE67844 RNASEQ DOWN

Organism: Homo sapiens
Source: ChEA3 benchmark signatures
Content: genes that go down after a single transcription factor is knocked out, knocked down or overexpressed (GEO study)

Genes (117):
SPARC, HSPB7, MT-CO1, DOK4, TTYH3, COL18A1, SULF1, CDON, CFI, PTGIS, LDB3, SREBF2, MYRF, PFKP, MT-ND5, ITLN1, PRRC2B, COL2A1, MMP15, MYBPC3, COL1A1, EIF3CL, SLC2A1, MYH7, MT-ND4,
NHERF1, EEF2, LAMA5, FBLN2, PXDN, GATA4, SND1, LRP2, AGRN, MARCKSL1, VIM, MT-CYB, IGF2, RPL18, COL6A1, P4HB, RPS2, MFGE8, PEA15, SPOCK2, ITGA3, ATP1A1, HCN4, MAGED1, SFRP2,
HOOK2, ALDH1A2, PKHD1L1, SERPINH1, COL12A1, PKM, COL1A2, PGAM4, FLNC, PRRX1, PLXNB2, DLK1, MYH6, BCAT2, TRANK1, EEF1G, PABPC1, AQP1, NONO, ZMIZ1, SFRP5, MT-ND6, RDH10, ERBB2, COL6A2,
WNT2B, RPS14, ATP2A2, MT-ND1, CTDSP2, RPS11, RPL18A, SPTAN1, EZR, PALM2AKAP2, SLC22A5, MT-ND2, COL11A1, HSPG2, ACTB, KRT8, DAG1, GNAS, PRPF8, PPP2R1A, RPL8, IGFBP5, NEO1, COLEC12, APP,
MT-ND4L, TUBB2A, PRRC2A, ALDOA, CXCL14, TNC, COL4A6, ACTG1, MDK, APLP2, HEG1, COL26A1, MAP4, TBX18, NYNRIN, RPS15, LAMC1
